Organism: Homo sapiens
Source: Enrichr library LINCS L1000 Chem Pert
Set type: genes differentially expressed after treatment with a drug or compound
Resource: https://clue.io/

Up-regulated or higher (126):
AASS, ABLIM1, AGO2, AK2, AKR1B1, AKR1C3, ALDH18A1, AMDHD2, ANXA11, AP2S1, APOE, APOOL, ARHGAP28, ARID5B, ARL4A, ARL8B, ARMC1, ART1, ASB1, ATP11A, ATP1A1, ATP5F1D, ATXN10, ATXN2L, AZIN1,
BAP1, BCR, BIN2, BIRC5, BRMS1, C11orf71, CACNG4, CACNG5, CAMK1D, CAMK1G, CARMIL1, CASQ1, CBX3, CCDC177, CCDC40, CCDC59, CCR9, CD244, CD44, CD47, CDC20, CDC25C, CDC27, CDK18, CEBPD,
CELF2, CENPS, CEP135, CEP83, CERS4, CHD8, CLDN7, CLINT1, CLN8, CYP4A11, DCTD, DDB2, DDX28, DGCR11, DGCR6L, DHRS7, DUSP5, EDEM3, EIF4E, ELAVL2, ENC1, EPB41L2, EZH2, FGF5, FOXC2,
FOXI1, FOXL1, FZD3, G3BP1, GLP2R, GPR22, GTF2H2B, GYS1, HEMK1, HKDC1, HMX1, HNF4G, HOMER2, HRC, HTR5A, ITGB3BP, ITM2B, JPT2, KCND3, KIF18B, KXD1, LAP3, LDLRAD4, LOXL3, METTL16,
MLN, MRPL20, MVB12B, NABP1, NOSIP, NPHP4, NR1H2, NTHL1, OR7A5, P4HTM, PGGT1B, POLR1C, PRCP, PYY, RAC2, RAP1GAP, RNGTT, STXBP1, SYK, TCERG1, UBE2C, UBQLN2, UGCG, UTP14A, XBP1,
ZNF768

Down-regulated or lower (81):
- ABCC6 (ATP binding cassette subfamily C member 6)
- ABCC8 (ATP binding cassette subfamily C member 8)
- ACTB (actin beta)
- ADD3 (adducin 3)
- AICDA (activation induced cytidine deaminase)
- AJAP1 (adherens junctions associated protein 1)
- AOAH (acyloxyacyl hydrolase)
- AP1S1 (adaptor related protein complex 1 subunit sigma 1)
- AP1S2 (adaptor related protein complex 1 subunit sigma 2)
- APAF1 (apoptotic peptidase activating factor 1)
- APPBP2 (amyloid beta precursor protein binding protein 2)
- ARHGAP25 (Rho GTPase activating protein 25)
- ARHGAP32 (Rho GTPase activating protein 32)
- ARHGAP33 (Rho GTPase activating protein 33)
- ARPP19 (cAMP regulated phosphoprotein 19)
- ARSL (arylsulfatase L)
- ASB1 (ankyrin repeat and SOCS box containing 1)
- ATG12 (autophagy related 12)
- ATP2B1 (ATPase plasma membrane Ca2+ transporting 1)
- ATP5MG (ATP synthase membrane subunit g)
- ATP5MJ (ATP synthase membrane subunit j)
- BRCA2 (BRCA2 DNA repair associated)
- CASKIN2 (CASK interacting protein 2)
- CD47 (CD47 molecule)
- CD55 (CD55 molecule (Cromer blood group))
- CD6 (CD6 molecule)
- CD84 (CD84 molecule)
- CD86 (CD86 molecule)
- CDKL5 (cyclin dependent kinase like 5)
- CES3 (carboxylesterase 3)
- CLEC7A (C-type lectin domain containing 7A)
- CNTLN (centlein)
- COL4A6 (collagen type IV alpha 6 chain)
- CYP1B1 (cytochrome P450 family 1 subfamily B member 1)
- DAXX (death domain associated protein)
- DDR2 (discoidin domain receptor tyrosine kinase 2)
- DENR (density regulated re-initiation and release factor)
- DHRS2 (dehydrogenase/reductase 2)
- DNAH3 (dynein axonemal heavy chain 3)
- EIF4G1 (eukaryotic translation initiation factor 4 gamma 1)
- EIF5A (eukaryotic translation initiation factor 5A)
- ELMO1 (engulfment and cell motility 1)
- FGF18 (fibroblast growth factor 18)
- GFI1B (growth factor independent 1B transcriptional repressor)
- GOSR1 (golgi SNAP receptor complex member 1)
- GPATCH3 (G-patch domain containing 3)
- GPR25 (G protein-coupled receptor 25)
- GPRASP3 (G protein-coupled receptor associated sorting protein family member 3)
- GTF2A1 (general transcription factor IIA subunit 1)
- H2AC8 (H2A clustered histone 8)
- H2AZ2 (H2A.Z variant histone 2)
- H2BC5 (H2B clustered histone 5)
- HFE (homeostatic iron regulator)
- HGF (hepatocyte growth factor)
- HROB (homologous recombination factor with OB-fold)
- IGF1R (insulin like growth factor 1 receptor)
- LINC01565 (long independently transcribed non-coding RNA 1565)
- NGRN (neugrin, neurite outgrowth associated)
- NPRL2 (NPR2 like, GATOR1 complex subunit)
- OR10J1 (olfactory receptor family 10 subfamily J member 1)
- PPP2R5D (protein phosphatase 2 regulatory subunit B'delta)
- PRB1 (proline rich protein BstNI subfamily 1)
- PTPN1 (protein tyrosine phosphatase non-receptor type 1)
- PUM2 (pumilio RNA binding family member 2)
- RETREG2 (reticulophagy regulator family member 2)
- RPN1 (ribophorin I)
- SPDL1 (spindle apparatus coiled-coil protein 1)
- STAT5B (signal transducer and activator of transcription 5B)
- ZC2HC1C (zinc finger C2HC-type containing 1C)
- ZNF783 (zinc finger protein 783)
- ZNF787 (zinc finger protein 787)
- ZNF79 (zinc finger protein 79)
- ZNHIT1 (zinc finger HIT-type containing 1)
- ZNHIT2 (zinc finger HIT-type containing 2)
- ZNHIT3 (zinc finger HIT-type containing 3)
- ZNHIT6 (zinc finger HIT-type containing 6)
- ZRSR2 (zinc finger CCCH-type, RNA binding motif and serine/arginine rich 2)
- ZSCAN12 (zinc finger and SCAN domain containing 12)
- ZSCAN16 (zinc finger and SCAN domain containing 16)
- ZYX (zyxin)
- ZZEF1 (zinc finger ZZ-type and EF-hand domain containing 1)

Set: CPC006 A375 6H-4-demethoxydaunorubicin hydrochloride (65)-0.08
